Organism: Homo sapiens
Source: CM4AI KOLF21J CRISPRi Gene Perturbation Atlas, Harmonizome

Up-regulated genes (286):
ABCG5, ABCG8, ABHD17A, ACVRL1, ADAM20, ADGRE3, ADIPOR1, AGAP2, AGBL4, ALDH3A1, ALDH3B2, ALG1, ALKAL1, AMBP, AMZ2, ANGPTL3, ANKFN1, ANKRD65, ANXA9, APOBEC3B, APOBEC3H, APOC2, ARC, ARG2, ARHGAP15,
ARHGDIB, ARMCX3, ASAH2, ASB12, AVP, BIK, BNIP3, BNIP3L, BTBD18, BTC, C16orf89, C17orf107, C1orf146, C1orf232, C1orf53, C2, C4orf50, C5orf52, C6orf15, CAGE1, CCDC121, CCDC13, CCDC17, CCN6, CD22,
CD96, CDK2AP2, CHD2, CIMAP2, CKAP4, CKM, CLCF1, CLDN14, CLDN18, CLEC4C, CLRN1, CMTM5, CNEP1R1, COL20A1, COL8A2, COPB2, COX6A2, CPB2, CRIP1, CST6, CTRB1, CX3CL1, CXCL5, CXCR4, CXCR6,
CYP4Z1, DCAF4L1, DEFB134, DEGS1, DIABLO, DRC5, DUSP10, ECM1, EDN1, EDN2, EFCAB12, ELANE, ENOSF1, EPPIN, EPSTI1, ESRRG, ETNPPL, FAIM2, FAM219B, FAM78A, FASTKD5, FER1L6, FGFR1, FIBIN, FOSL2,
FOXI3, FSTL5, GCLC, GDF3, GFAP, GLUD2, GOLGA8M, GP2, GPR37L1, GRAP, GRIP1, GUCY2F, H2BC26, HAUS1, HES2, HES7, HEXA, HSD11B1, HSPB9, HTR1E, HTR3C, IFFO2, IFITM10, IRAG2, ITGBL1,
JPH2, JSRP1, KCNA1, KCNH4, KCNJ1, KCNJ11, KCNT1, KCTD13, LCNL1, LIN52, LOC124903372, LOC124906010, LOX, LRRC66, LRRIQ4, LY6L, LY86, LYNX1, MAB21L3, MAMDC2, MBLAC1, MCM7, MEIG1, MEIS1, MEP1A,
MORN1, MSH3, MUCL3, MYBPC3, MYF6, MYLK4, NAP1L3, NCR1, NEUROG3, NGDN, NNMT, NPPA, NPPC, NR4A2, NT5E, NXNL1, NXPH4, OLIG2, OR10AG1, OR2A25, OR2D3, ORM2, OTOA, OTUD7A, P2RY13,
PARP10, PAX3, PAXBP1, PCDHGA4, PCDHGC5, PDE2A, PDE7B, PDIA6, PFKFB1, PGBD4, PIK3R5, PKHD1L1, PLA2G2C, PLA2G5, PLB1, PLCG1, PLEKHD1, PLGLB1, PMP2, PNMA6F, PPP1R15A, PPP1R3G, PRAM1, PRDM16, PRDM6,
PRG4, PRICKLE4, PRPH2, PRR15, PRSS16, PRSS57, PSCA, PTCH2, PTH2, PTPN4, PYROXD2, RAD21L1, RAMP1, RAPSN, RASGEF1B, RASGRF1, RASSF6, RBMX2, RFC5, RNF224, RNF39, ROPN1B, RPS11, RRH, RSPO3,
RTP1, RTP3, SAA4, SBNO2, SCIMP, SERPINE3, SETSIP, SH2D7, SHC4, SIDT1, SIM1, SKA3, SLC16A6, SLC16A8, SLC22A2, SLC22A24, SLC25A45, SLC46A2, SLC4A10, SLITRK1, SLITRK3, SMIM26, SNPH, SOX7, SPAG8,
SPATC1, SPDYC, SPDYE16, SPHKAP, SPRR2F, SSMEM1, STKLD1, SUN3, SV2C, TEKT5, TEX38, TLR7, TM9SF2, TMEM121, TMEM121B, TMEM156, TMEM204, TMEM218, TMEM45B, TMPRSS5, TPPP, TRPV5, TTC9B, UBXN10, UPB1,
UPK3B, VCX3B, VPS33B, WIF1, XKR7, ZFP57, ZNF324B, ZNF41, ZNF610, ZNF804A, ZNF99

Silenced gene: SLC35B1
